Organism: Homo sapiens
Source: Enrichr library Sciplex Drug Perturbation Signatures 2025
Set type: genes differentially expressed after treatment with a drug or compound
Resource: https://jaspar.elixir.no/

Up-regulated or higher (498):
ABCC5, ABI2, ACAP2, ACIN1, ACTG1, ACTN4, ADAMTS19, ADGRG6, ADI1, AFTPH, AGO2, AGPAT2, AHNAK, AHSA1, AKAP9, ALCAM, AMFR, ANK3, ANKRD17, ANKRD50, APOLD1, APP, ARFGEF1, ARFGEF2, ARHGAP11B,
ARHGAP21, ARHGAP32, ARHGAP35, ARID2, ARL6IP1, ARMH4, ARRB1, ARRDC3, ASPM, ATF7IP, ATF7IP2, ATMIN, ATOSA, ATP1B1, ATP5MC2, ATP6V1G1, ATP8B2, ATRNL1, ATRX, ATXN1, ATXN3, AURKA, BAMBI, BASP1, BAZ2A,
BAZ2B, BCAS1, BCAS3, BCAS4, BCKDHB, BCL2L1, BRD4, BRWD1, BTBD7, C1QTNF6, CACNB2, CALM1, CALU, CBX5, CCDC159, CCDC170, CCDC186, CCDC47, CCNB1, CCNI, CCNT1, CCSER1, CCT3, CCT7, CDC73,
CDH15, CDH18, CENPE, CENPF, CEP350, CERS2, CHCHD2, CHD3, CHD4, CHD6, CHURC1, CLPTM1, CLTC, CLU, CMBL, COL12A1, COPA, COPB1, COX6C, COX7A2, CPLANE1, CPNE1, CSDE1, CST3, CTNNA3,
CTNND2, CUX1, DAG1, DCAF7, DCDC2, DDI2, DHCR24, DIAPH2, DIP2A, DNAJA1, DNAJB1, DNAJC15, DNASE1, DRAM1, DSCAM, DSPP, DSTN, DSTYK, DYNC2I1, EARS2, ECHS1, ECPAS, EEF1A2, EEF2, EEIG2,
EFCAB14, ENPP1, ENSA, EPB41L5, EPHB4, EPS15, EPS8, ERBB3, ERBB4, ERC1, ERC2, ERMP1, ESYT2, FAM107B, FBP1, FDPS, FGF12, FGF13, FGFR1OP2, FHIT, FIS1, FKBP4, FLNA, FREM2, FTH1,
FUT9, FXR1, FZD6, GALNT11, GAN, GAPVD1, GFPT1, GGA2, GLCCI1, GLG1, GNAS, GNGT1, GOLGA2, GOLGB1, GPC6, GREB1L, GRINA, GRN, GULP1, H2AC6, H2AZ2, H3C4, HACD3, HCFC1, HDGF,
HDLBP, HEATR5A, HELZ, HERC4, HMCN1, HMGB1, HMGCS1, HNRNPUL1, HP1BP3, HS6ST1, HSP90AA1, HSP90AB1, HSP90B1, HSPA1A, HSPA1B, HSPA4L, HSPA8, HSPA9, HSPD1, HSPH1, IKZF2, IQANK1, IQGAP1, IRS1, ITPR2,
ITPRIPL2, KANTR, KCNJ3, KDELR1, KDM5A, KDM5B, KIAA1217, KIAA1958, KIF14, KITLG, KLHL28, KLHL5, KMT2A, KMT5B, KPNA4, KSR2, KYNU, LARGE1, LARP1, LARP4B, LATS1, LMBR1, LMNA, LPGAT1, LRBA,
LRRC58, LTBP1, LYPD6B, MALRD1, MAN1A2, MAN1B1, MAP3K3, MAPK10, MAPK3, MAPK9, MARCHF6, MAU2, MAVS, MBD5, MBNL2, MBOAT7, MBTPS1, MCM3AP, MDM2, MED13, MED13L, MGST1, MMAB, MMP16, MON1B,
MORF4L2, MPP7, MTA3, MTDH, MTSS1, MTUS1, MXD4, MYADM, MYCBP2, MYO5A, MYO5C, MYOF, N4BP2, N4BP2L2, NAALADL2, NBAS, NBEA, NCAM2, NCKAP1, NCOR1, NDUFS1, NFAT5, NHSL2, NIN, NIPBL,
NOTCH3, NPAS3, NPEPPS, NPNT, NR3C1, NT5C2, NUCB2, NUCKS1, NUFIP2, OGA, OSBPL8, OVOL2, PAN3, PANK3, PAPOLA, PAPSS2, PAWR, PCDH7, PCYOX1, PCYT1A, PDCD4, PDE3B, PDZRN3, PEBP1, PERP,
PHC3, PHF3, PHIP, PIK3C2A, PIK3R1, PIKFYVE, PLEC, PLEKHA5, PLXNB2, PPM1D, PPM1K, PPP3CA, PRC1, PRDX1, PREX1, PRKCSH, PRKG1, PRPF3, PRPF8, PRR11, PRRC2B, PRRC2C, PSMA1, PSMB1, PSMD6,
PTBP3, PTMS, PTPN13, PTPRF, PUM1, QPRT, R3HDM1, RAB3D, RAD21, RANBP9, RAPH1, RBL2, RBM3, RBM41, RBM47, REPS1, RFX7, RGS6, RHBDD2, RNF103-CHMP3, RNF115, RNF43, RO60, ROBO1, RPL11,
RPL13A, RPL18, RPL29, RPL3, RPL30, RPL37, RPL37A, RPL38, RPL6, RPS11, RPS3, RPS5, RPS8, RPS9, RSF1, RSL24D1, RTCB, S100A14, SBNO1, SCAF11, SCAMP2, SCD, SDC4, SDK1, SEC16A,
SEC24D, SECISBP2L, SELENBP1, SERPINH1, SETD2, SEZ6L2, SF3B3, SGMS1, SGPP1, SGSM2, SH3BP5, SHANK2, SHROOM3, SIAH2, SIPA1L1, SLC12A2, SLC25A36, SLC26A2, SLC35F5, SLC38A1, SLC39A6, SLC41A2, SLC43A2, SLC44A2, SLC7A2,
SLTM, SMAD5, SMARCC2, SMIM14, SOAT1, SON, SOS1, SOS2, SOX2, SPG11, SPINT2, SPOPL, SQLE, SQSTM1, SRGAP1, SRRM2, ST13, STAG2, STARD10, STARD13, STIP1, STK38, STRN3, STX16, SVIL,
SYCP2, SYDE2, SYNJ2BP, SYNPO2, SYT1, TAF1, TASOR2, TAX1BP1, TCF25, TCF7L1, TENM3, TGOLN2, THRB, TLK2, TM7SF2, TM7SF3, TM9SF3, TMBIM6, TMED10, TMEM117, TMEM131, TMEM131L, TMEM135, TMEM167A, TMEM9,
TMF1, TMOD3, TMPRSS4, TOB1, TOMM20, TOP2A, TOP2B, TP53, TPBG, TPD52, TPT1, TRIM56, TRPS1, TSC2, TSG101, TTC6, TUBB4B, TWSG1, TXNRD1, UBA52, UBE2H, UBE4A, UBE4B, UBR4, UBXN4,
UBXN7, UNC13D, USP13, USP8, USP9X, VAMP2, VPS13A, VPS13B, WIPF1, WWC3, XIAP, XRN1, YIPF4, YPEL3, YWHAB, YWHAZ, YY1, ZBTB38, ZBTB7A, ZDHHC20, ZIC1, ZKSCAN1, ZMYND8

Down-regulated or lower (498):
ABCC3, ABHD2, ABR, ABTB2, ADGRL1, ADIPOR2, AFAP1, AFF1, AGAP1, AGR2, AK1, AMZ1, ANKRD11, ANKRD28, ANKS1B, APBB2, APRT, AREG, ARHGAP26, ARID1A, ARID1B, ARID3A, ARL15, ARSG, ASAP2,
ASCC3, ATAD2, ATE1, ATG7, ATP13A2, ATP1A4, ATP9A, ATXN7L1, AZIN1, B4GALT1, BARD1, BAZ1A, BICD1, BLM, BMP7, BMPR2, BPTF, BRCA1, BRCA2, BRI3BP, BRIP1, CA12, CA4, CA8, CABLES1,
CACNG4, CADPS2, CALCR, CAMKMT, CAMSAP2, CAMTA1, CANX, CASK, CCND1, CCNY, CD151, CDC14A, CDK19, CDK5RAP2, CDV3, CELSR2, CEMIP2, CENPB, CENPP, CHD9, CHLSN, CLDN3, CLDN4, CLDN7, CLIC4,
CLSPN, CLSTN2, CLTA, CLTB, CMSS1, CNKSR3, CNNM2, COBLL1, COL18A1, CPA6, CSTF3, CXXC5, CYP1B1, CYRIB, DAAM1, DCPH1, DDX6, DEK, DENND1A, DGKH, DHX15, DHX32, DIAPH1, DIDO1, DLG1,
DNAH14, DNAJC1, DNMBP, DOCK1, DOP1B, DTNA, DTNBP1, DYM, DYNC1H1, DYNC2I2, EEIG1, EIF5, ELOF1, EMP2, ENOSF1, EPCAM, EPN2, ESR1, ETF1, EVL, EXT1, EYA2, EZH2, FAM168A, FAM222B,
FANCA, FANCC, FANCI, FBXL17, FBXO34, FBXW7, FLNB, FMN1, FOXO3, FOXRED2, FRMD5, FUS, FXYD3, FZR1, GABPB1, GALNT6, GATA3, GATAD2B, GFOD2, GFRA1, GIPC1, GMDS, GNA13, GNA14, GPATCH8,
GPHN, GPRC5A, GREB1, GRHL2, GSE1, GTF2I, GTF2IRD1, H1-10, H2AJ, H2AZ1, H3-3B, H4C3, HACD2, HAT1, HECW2, HELLS, HEXB, HIF1A, HM13, HNRNPA1, HNRNPF, HNRNPU, HS3ST3A1, HSPB1, ICMT,
IFI27, IFI6, IFITM3, IGF1R, IGFBP4, IGFBP5, IMMP2L, INPP4B, ITPKC, JARID2, JUND, JUP, KANK2, KAT6A, KAZN, KCNK6, KIF21A, KMT2C, KRT18, KRT19, KRT8, KRT80, LAMA5, LCMT1, LDLRAD3,
LDLRAD4, LLGL2, LMNB2, LOC102724023, LOC112694756, LPCAT1, LRP1B, LRP8, LRSAM1, LSM14A, LY6E, MACF1, MACROD1, MAML3, MAP2K4, MAP3K1, MAP4, MAP4K3, MAPK1IP1L, MAPT, MAST2, MAST4, MCM7, MCM9, MED12L,
MGAT5, MGMT, MGP, MICAL3, MIDEAS, MKI67, MLLT3, MLPH, MLXIP, MMS22L, MPHOSPH9, MPP2, MROH1, MRPL13, MRPS25, MRTFA, MSH2, MSI2, MTHFD1, MTHFD1L, MYB, MYBL1, MYO10, MYO9B, MZT2A,
NAA15, NAA25, NALF1, NAV1, NAV2, NCAPG2, NCOA3, NCOR2, NDUFA13, NDUFAF6, NEBL, NECTIN2, NEDD9, NEK7, NHP2, NHS, NHSL1, NLN, NME1, NOLC1, NOS1AP, NPDC1, NPTN, NR2F2, NRF1,
NRIP1, NRP1, NT5C3A, NTN1, NUP155, ODF2, OSBPL10, P4HB, PA2G4, PACS1, PACS2, PARD3, PARD6B, PATJ, PBX1, PBX3, PCED1B, PCLO, PCNX2, PCSK6, PDE8A, PDIA3, PDXK, PFN1, PHF14,
PIGU, PITPNC1, PKM, PLCB1, PLEKHA7, PLK2, PMEPA1, POLA1, POLR2A, POTEF, POU2F1, PPIB, PPM1E, PPM1G, PPP1R13B, PPP2R2D, PPP2R5E, PPP6R2, PRKAR1B, PRKCA, PRKCE, PRKDC, PSMA7, PSMD12, PTK2,
PTMA, PTPRA, PTPRE, PTPRJ, PTPRK, PTRH2, PUM2, PUS7, R3HDM2, RAB11FIP1, RAB31, RABGAP1L, RABL6, RAD51B, RALY, RANBP17, RAPGEFL1, RASAL2, RBL1, RBPMS, RCOR1, REV3L, RHPN2, RMND5B, RNASE12,
RNASE3, RNF168, RNF213, RNF24, RNGTT, RPL36A, RPS7, RRM2, RSRC1, RUNX1, S100A11, SACK1B, SAE1, SAMD1, SAMD4A, SASH1, SCAF1, SCAI, SCARB1, SCFD2, SCUBE2, SEC11A, SEMA3C, SENP6, SEPTIN9,
SERINC5, SERPINA3, SETD1B, SFMBT2, SFXN2, SH3BGRL, SIDT1, SIK3, SIL1, SINHCAF, SIPA1L3, SKA2, SKIL, SLC1A5, SLC25A24, SLC25A25, SLC25A5, SLC39A11, SLC3A2, SLC6A4, SLC7A1, SLC9A7, SLMAP, SMAD3, SMC4,
SMG6, SMIM44, SMURF1, SMYD3, SP3, SPRED2, SPTAN1, SPTBN1, SPTSSB, SRGAP2, SRPK1, SRSF4, SSH2, SSR4, STAT1, STIL, STK39, STRBP, SUCO, SULF2, SUPT16H, SUPT3H, SYNE2, SYT12, SYTL2,
TAC4, TANC2, TBC1D5, TBC1D9, TBCD, TBL1XR1, TCF7L2, TET2, TFF1, THADA, THOC7, THSD4, TIAM1, TMEM120B, TMEM150C, TMEM164, TMEM178B, TMEM51, TMEM64, TNPO3, TNRC18, TOM1L2, TOP1, TOPBP1, TPD52L1,
TPI1, TPM4, TRAF3, TRAPPC9, TRIM37, TRPM7, TUBA1B, TUBB, TUBD1, TYK2, UBE2E2, UBE2K, UBE3C, UBL3, UBTF, UGDH, USP32, USP37, USP54, UVRAG, VANGL1, VAV2, VCL, VKORC1, VMP1,
VPS72, WARS1, WDHD1, WDR4, WDR62, WNK1, WWC1, WWOX, WWTR1, XBP1, XPO5, XPO6, XRCC5, YAP1, YWHAG, ZCCHC7, ZNF217, ZNF367, ZNF609, ZNRF1, ZNRF3, ZRANB3, ZZZ3

Set: MCF7 TANESPIMYCIN 100NM 24H
